Gene list: CTSA
Species: Homo sapiens
Database: Enrichr library LINCS L1000 CRISPR KO Consensus Sigs
Set type: genes differentially expressed after knockdown, knockout, mutation or overexpression of the named gene
Resource: https://maayanlab.cloud/sigcom-lincs/#/Download

Up-regulated or higher (241):
TNFSF10, MAP1LC3B, ALDH2, ADD3, HOXB6, ANKRD6, CRISP3, OAT, F2RL1, MICB, LTF, IFI6, ISG20, CKAP4, HOPX, RNASET2, EAF2, DYNC2LI1, IFI27, TFAP2C, MREG, PLCL1, DDX60, DLK1, TBX3,
MB, COQ8A, MUC16, GREB1, EDN3, CFAP20, MARCKS, POU2AF1, CSTA, PODXL, PDLIM3, IFI44L, MSLN, LAMP3, MYB, PROM1, IFIH1, LGALS9, ZNF750, AQP3, WT1, LY75, OPTN, ECM1, AQP4,
CALML5, MXRA7, HSPA4L, KLF6, ISLR, BBOF1, GALC, DLD, IRF7, OAS3, TKTL1, NLRP2, LPAR6, LGALS1, IMPA1, HIVEP2, SPARC, RRAD, GATA6, MMP7, MX1, TCIM, KLF2, IFI35, TJP2,
PAPSS2, NIP7, ESRP1, MUC4, TPPP3, ISG15, MAL, ABLIM1, ITM2C, DRC9, CLCA2, CLDN10, GNAS, MGAT4A, CSGALNACT1, VLDLR, CLDN4, SIK1, SPA17, S100P, LY6D, MAP7, SLC15A2, EPCAM, WASHC4,
EMX2, CEACAM6, SNCAIP, PEBP1, SLC44A4, CXCL1, SPAG1, IL10RB, ZNF185, HERC6, S100A14, SCGB1D2, IL20RA, KLK10, KRT7, SLC27A6, SLC47A1, BHLHE41, CCN2, ATF3, CFAP298, DNAJC12, RGCC, ACE2, MNAT1,
IFIT3, CXCL3, STEAP1, ICAM2, GFAP, CRIP1, PEG3, BAALC, PIP5K1B, PARP12, INAVA, PI3, IFIT1, CLEC11A, NEU1, ZDHHC11, ACTA2, KCNJ16, MORC4, FAM171A1, CD55, ANXA3, STAR, DAXX, KLK11,
KRT19, MYBPC1, RARRES1, CASP10, RELB, DKK1, FABP7, PLLP, RRAGD, BCAS1, IRF6, ANKRD28, CLCA4, B4GALT6, IL6R, ABCA12, ALDH1A1, PSD3, LAPTM4B, IFI44, HBS1L, USP18, GRAMD1C, ALDH5A1, IGF2BP3,
ZEB1, AOC1, OAS2, PDE4B, MLF1, OSR2, IFITM1, RSAD2, LMO4, SVIL, ASRGL1, TSPAN1, SCGB2A1, HERC5, GOLM1, RFTN1, SORL1, IL15, MALL, VIM, EHF, CLN5, CLDN3, RANBP9, NUDT15,
SRSF6, OAS1, FXYD3, PDGFRA, CCN1, MAGEB2, PTX3, RPIA, PLAUR, MAPKAPK5, TBC1D31, TEAD4, POU4F1, CXCL8, MUC5B, CEBPA, NMI, GABRP, FGFR3, SCGB2A2, SGK1, FOXL2, KRT81, NBL1, PHF11,
CCL20, ID3, PERP, GRB7, SNAPC1, NT5E, RFWD3, KLF4, GCH1, ATP2C2, PKP2, GCNT3, S100A7, TNFAIP3, SFRP4, SCEL

Down-regulated or lower (248):
PFKFB3, CYP2E1, PF4, PDLIM7, SNCA, PPP1R1A, CCR5, TNS3, E2F2, ZNF91, FBLN1, UBE2K, SLC39A6, ITIH4, TFR2, CADM1, TGM2, NID1, MED13, ATP5ME, ACADVL, ELOB, LPL, FGG, SLC43A3,
APOH, TNC, SDC3, BRD4, PURA, NOTCH3, ATP1A2, CREBBP, ADM, SLIT2, AKR1C1, HP, CD93, LRP8, SLC7A8, PPL, CYB5A, NPY1R, GC, PC, APOA1, BAG3, NTS, SERPING1, GPC3,
EXT1, NNAT, REC8, PHLDA1, TMSB15A, SLC4A3, TIMP3, CALCA, FOXF1, EFEMP2, SLC20A1, SELENBP1, USP9Y, CD320, AKR1C2, C8B, DHRS1, CTDSP2, SELENOP, STEAP3, FGR, PHKA2, HPGD, TMEM158, PRR36,
ITGA7, ITIH3, ABLIM3, ACKR3, SRSF1, FLT1, PPP1R3C, MAFB, EIF1AY, DAAM2, PFDN4, ADIPOR2, BHMT, MN1, IDO1, HAUS2, MAOA, SETBP1, PJA1, ABHD4, DNAJA3, ARID1A, FOXD1, F2, SOX11,
CES1, CBS, ADH1B, TAC1, RARRES2, ABCC8, CBX6, PRKCB, FZD2, GPX2, LIMS2, MMP2, BEX1, FRZB, LBP, ZNF589, CLIP3, OSBPL10, ZBTB16, KDM5D, PDE2A, G0S2, IGFBP5, NOTCH2, PRPH,
TMEM176A, SEMA3F, RPS4Y1, OLFM1, CP, UBB, STC2, ZEB2, MSRB1, CHRDL1, GPC1, APOC3, LMO3, ARTN, ASGR2, CRP, SPINK1, CDH1, RAP2A, PTN, GCLC, GPX3, RAB6B, CXCL14, SLC16A2,
ITIH1, ASS1, NPTN, ETV5, SLC30A1, BHMT2, ANXA5, PIEZO2, ENOPH1, CD36, ATP8B1, FKBP5, PCP4, TNS1, RNF128, SV2C, HPN, KIF1A, AIM2, F3, RALYL, ELN, TMT1A, TMEM176B, TBX2,
SLC7A11, TGFBI, APOB, PRDX2, EML3, SERPINA1, ADIRF, ARPP19, KPNA6, FGL2, CITED1, SEC24B, RTN1, FGA, GABBR1, MFAP4, IGHMBP2, ORM1, LSM5, MAT1A, CST3, MGRN1, ALB, TBL1X, CALCB,
PHACTR2, NUMA1, PCDH7, MAN2A1, LOX, SMARCC2, AK4, SLC16A1, RXRA, MXRA8, CFHR2, FADS1, ZCCHC24, HPX, VCL, TSC22D2, CA12, DNASE1L3, PLIN1, NEO1, SLC2A1, TBC1D9, FRS2, ADH1A, PTGS2,
WDR13, LDOC1, RTL8C, PCCB, AHDC1, PCDH17, SERPINC1, CBX5, SORBS1, HTR3A, TTR, SPON2, CFH, MET, CDO1, PGRMC2, ZBTB20, NETO2, NIT1, FUT8, DDX3Y, KCNN1, MAEA
